NEUROD1 KO MOUSE GSE35396 CREEDSID GENE 3089
Mus musculus, Enrichr library TF Perturbations Followed by Expression

Study: GSE35396
Set type: genes differentially expressed after knockdown, knockout, mutation or overexpression of the named gene
Resource: http://www.ncbi.nlm.nih.gov/geo/

Up-regulated or higher (243):
Fat1, Slc4a10, Slc16a2, Sec23a, Ankrd50, Slc39a12, Ppp2r2b, Prpf19, Hsph1, NR1I4, Pcolce, Adamts1, Mthfd1, Vcp, Oaz1, Lrp10, Ncdn, Cartpt, Kpnb1, Dstn, Dlk1, Dync1i2, Capns1, Prelp, Dhrs1,
Jup, Fkbp2, Ak7, Hnrnpa0, Ezr, Bhlhb9, Steap1, Nherf1, Anp32e, Gata2, Smim1, Tnpo1, Mrfap1, Vamp2, Enpp2, Canx, Slc6a11, Sulf1, Myog, Ckb, Sostdc1, Gnai2, Ap1b1, Slc35e3, Vwf,
Plppr4, Tspan33, Krt8, Ppp2r1a, Tle5, Arrdc3, Igf2, Sgms2, Wdr82, Gch1, Rab3a, Slc2a1, Syt9, Pdxp, Gnb1, Dlg3, Rab3gap1, Pdk4, Pcbp2, Galm, Mest, Eif3c, Prkaca, Gprasp2, Wbp2,
Ubc, Wasf1, Osbp, Prrc2b, Hk2, Ace, Hspa4, Igfbp2, Mpp3, Cdkn1b, Lrrc8a, Fbxo11, Sqstm1, Pde6b, Pdcd4, Tuba1b, Ripk4, Otud1, Wdr48, Htr2c, Furin, Cyb561, Psmd3, Tbc1d9, Mims2,
Aplp2, Slc4a5, Slc3a1, Sowahc, Aco2, Tgfb2, Ppp1r1b, Tgfbr3, Atp1a1, Pltp, Got1, Pbxip1, Wdr7, Ik, Itgb8, Jchain, Fxyd1, Col8a2, Eno1, Myrip, Heatr3, Igfbp7, Slc2a12, Rtn4rl1, Tkt,
Pgk1, Pigq, Tpi1, Bsg, Phlpp1, Wwc1, Atp1b2, Chga, Cfl1, Ldhb, Gucy1a1, Slco1c1, Kcne2, Pcbp1, Slc13a4, Spats2, Arid1b, Sos2, Usp11, MT2A, Kcnk1, Arl6ip1, Kcnj13, Ybx3, Pgrmc2,
Ptgfrn, Chmp4b, Tcn2, Paqr9, Idh3a, Ctbp1, Ccdc157, F5, Padi2, Mfrp, Ogdh, Fam98b, Mfap4, Hsp90b1, Opcml, Aggf1, Krt18, Elovl7, Prr32, Stard13, Aqp1, Cacna2d3, Hnrnph2, Calr, Bahd1,
F2rl1, Gsr, Ddb1, Fez2, Nmnat2, Vdac1, Glycam1, Zic2, Vtn, Zic1, Gsta4, Prpf8, Gpm6a, Folr1, Gapdh, Spint2, Emb, Maob, Cul4b, Vat1l, Tecr, Tmem98, Pdpn, Clic6, Hspb6,
Nfe2l1, Prlr, Itpr1, Trim32, Snx17, Tmem47, Rab5c, Hnrnpu, Acadsb, Rbm47, Kl, Gm2a, Lsm14b, Slc12a2, Pls3, Sptan1, Parg, Tpbg, Pfkm, Lratd2, Pgd, Alkbh5, A2m, Naf1, Rbpms2,
Zbtb18, Rpa1, Sipa1l2, Gaa, Smg7, Upf1, Sv2b, Tspyl4, Ddit4, Qrich1, Strip2, Slc31a1, Atp5f1d, Psap, Slc4a2, Atp1b1, Nap1l4, Slc22a17

Down-regulated or lower (226):
Aasdh, Abhd14a, Abhd14b, Abracl, Ackr1, Acot13, Acyp2, Adpgk, Airn, Akap8, Alas2, Amy1, Ankrd16, Anxa3, Ap3s1, Appl2, Arglu1, Arl1, Atp11b, Atp5f1e, Atp5mk, Brk1, C1qb, Calml4, Carmil1,
Ccdc90b, Ccn2, Ccnl1, Ccnl2, Cd52, Cd74, Cep20, Cetn3, Cfh, Chkb, Chmp2a, Ciao2a, Clk1, Clk4, Cnih1, Cnpy1, Coa3, Col1a1, Col1a2, Col3a1, Col6a3, Commd3, Cops9, Coq2, Cox6c,
Cox7a2l, Cstb, Ctss, Ddx3y, Dnajc15, Dpy30, Dse, Dusp11, Dusp22, Rho, Efemp1, Egr1, Ero1a, F13a1, Fabp4, Fap, Fau, Fcgr4, Firre, Fmo1, Fmod, Fus, Fyco1, Gas5, Gcsh,
Gjb6, Glb1l3, Gnat1, Gnat2, Gng10, Gnl3, Gpx1, Gpx3, Gpx4, H4c8, Hdhd3, Hnrnpa2b1, Hnrnpdl, Htra1, Il18, Il2, Immp1l, Ints6l, Isca2, Lamtor3, Lbr, Leng8, Lilrb4a, Lrit1, Malat1,
Gckr, Mbd6, Mbip, Meg3, Mgp, Mirlet7d, Mmp13, Mpp4, Mrc1, Mrpl32, Mrps18c, Ndufb6, Neat1, Nedd8, Neurod1, Nme2, Nupr1, Ogt, Olfml3, Omd, Ormdl2, Paip2, Pex2, Pf4, Pgm5,
Pigp, Pnisr, Pnn, Pnpla3, Postn, Ppbp, Ppic, Ppip5k1, Ptgds, Ptpn20, Rbm7, Rnase4, Rpgr, Rpgrip1, Rpl10, Rpl10a, Rpl22l1, Rpl24, Rpl26, Rpl27a, Rpl32, Rpl34, Rpl35a, Rpl36a, Rpl39,
Rpl9, Rplp0, Rps12, Rps19, Rps21, Rps23, Rps27a, Rps27l, Rps29, Rps5, Rps8, Rsph10b, Rsrp1, S100a10, S100a11, S100a6, S100a8, S100a9, Sat1, Sdf2, Sdhd, Sec61g, Selenop, Sfrp2, Spp1,
Slc25a14, Slc38a2, Slc38a6, Slc47a1, Slirp, Smim15, Smug1, Sned1, Snhg1, Snhg11, Snhg6, Snhg8, Snord47, Snrnp27, Snrpe, Snrpg, Snx2, Spink4, Sptssa, Srek1, Srgn, Stx16, Sult1a1, Sumo1, Syndig1l,
Tagln, Tc2n, Tet2, Tial1, Timm8b, Tmem128, Tmem18, Tmem256, Tmem42, Tmem68, Tmsb10, Tmsb4x, Tomm20, Tpm4, Trip6, Ttc13, Txndc17, Tyrobp, Tyw5, Uba52, Upf3b, Vti1b, Wsb1, Zcchc7, Zdhhc16,
Zfc3h1
